Gene set: CPC003 HA1E 24H-ketoprofen-10.0
Species: Homo sapiens
Database: Enrichr library LINCS L1000 Chem Pert
Set type: genes differentially expressed after treatment with a drug or compound
Resource: https://clue.io/

Up-regulated or higher (64):
ACTL7A, AOX1, AP1S1, APEH, BRD3OS, CEP76, CPD, DMWD, DNMT1, DTNB, FASTKD5, GOLGA2, H2BC8, HSPG2, IMPG1, IREB2, KCNJ12, KLHL26, LAMP2, LOC100508797, LONP2, LSM14A, MARS1, NEU2, NR4A2,
NRG1, NRIP3, NUBP2, OR1D2, PATJ, PCNA, PGAM1, PLCE1, PLEKHH3, PPFIBP2, PPIA, PPIC, PRPF18, RAB3GAP2, SIGLEC8, SPICE1, ST8SIA2, ST8SIA3, SYTL2, TAFAZZIN, TALDO1, TANC2, TAPBPL, TDRD3, TEAD3,
TGFBR2, TJAP1, UBR7, WASHC3, ZNF10, ZNF783, ZNF787, ZNF79, ZNHIT2, ZNHIT3, ZNHIT6, ZSCAN12, ZSCAN16, ZYX

Down-regulated or lower (20):
ABHD5, ARL4C, BLNK, C6orf62, CALCB, CALR, CAPN1, CDH2, CLMN, DHRS2, DNAJC4, GP2, GTF2E2, PLXNA1, PRB1, RPP38, SGCB, SLC25A16, TMEM268, ZNF91
